BRD-K52850071_JAK3 Inhibitor II_HA1E_24.0_h_10.0_um
Homo sapiens, Harmonizome dataset LINCS L1000 CMAP Signatures of Differentially Expressed Genes for Small Molecules

Set type: small molecule perturbation
Association: gene-small molecule associations by differential expression of gene following small molecule perturbation
Measurement: gene expression by L1000 assay

Increased expression (47):
1060P11.3, AIM2, ALDH1A1, APOBEC3A, ASNS, CAMK2N1, CASC3, CD14, CHST2, CIAO3, CLCA1, CYBB, DUSP14, EMX2, EZR, FCN1, FGR, GATA3, GCLC, GNLY, GZMA, GZMH, HLA-DQA1, HLA-DRA, IKZF1,
ITGB2, KCNJ2, KRT13, KRT15, MTSS1, NELL2, NNT, PCK2, RAB27A, S100A8, S100A9, SLAMF7, SLC11A2, SLC7A11, SOX11, STK10, TNFSF10, TRD, TRDV3, TXNIP, WFDC2, XIST

Decreased expression (68):
TNIP1, LDLR, IL1R1, FAM162A, OGN, ELF1, ALG5, GNAS, MSMO1, MT1X, PDGFC, XPNPEP1, DUSP22, SPARC, CAP1, CLEC11A, DHCR24, CXCL12, BST2, DUSP3, DARS1, CYCS, MT1E, SFRP1, GOLT1B,
SEMA3C, CD44, EBP, DDX10, PLS3, SCD, ASPN, DLC1, MAB21L2, GOLGA8A, MT1F, HOXC6, SLC43A3, SRPX, MOK, TSPAN4, PRPS2, CDC20, AK4, SERPINE1, TFRC, MT1M, ISG15, JPT1, DPYSL3,
INSIG1, ANPEP, SLC20A1, PKM, VDAC1, ADI1, THBS2, PLAGL1, MT1HL1, VCAN, SPINK1, ALDH1A3, ID3, ALDOA, CXCL14, MT1H, FDFT1, IGF1R
